Gene set: PES1
Species: Homo sapiens
Database: Harmonizome dataset CM4AI KOLF21J CRISPRi Gene Perturbation Atlas
Description: pescadillo ribosomal biogenesis factor 1. This gene encodes a nuclear protein that contains a breast cancer associated gene 1 (BRCA1) C-terminal interaction domain. The encoded protein interacts with BOP1 and WDR12 to form the PeBoW complex, which plays a critical role in cell proliferation via pre-rRNA processing and 60S ribosomal subunit maturation. Expression of this gene may play an important role in breast cancer proliferation and tumorigenicity. Alternatively spliced transcript variants encoding multiple isoforms have been observed for this gene. Pseudogenes of this gene are located on the long arm of chromosome 4 and the short arm of chromosome 9. [provided by RefSeq, Aug 2011] (NCBI Entrez Gene Database, 23481)
Set type: gene perturbation
Association: gene-gene perturbation associations by differential expression of gene A following perturbation of gene B
Measurement: gene expression by RNA-seq

Increased expression (233):
ADGRE3 SLC23A1 SP7 SLC39A5 C16orf89 ADAMTSL5 ABCG4 SNPH TNFRSF9 OR13C3 WDR5B NPSR1 PAX6 DUXB SERPINA12 KLRK1 CELF6 CABP4 TXNDC8 PCDHB7 TM4SF1 SERPINE1 KCNJ4 LCN12 GLRA3
RGPD6 LVRN CFAP54 PNLDC1 NR4A3 PCDHGA11 PRSS21 CYSRT1 CYP4B1 SOST MEIG1 AIPL1 LGALS9 MOGAT3 MOGAT2 FABP12 DLL4 IDUA HBZ OXT B3GNT9 LRG1 TRPC5OS WFDC13 SAXO5
KRT86 SLC2A5 SLC2A9 ANO3 BDKRB2 SLC22A8 MS4A3 HNF1B LGSN PNPLA1 GOLGA6L10 ADGRG3 SLC67A1 PNMA6F IRF2-DT TMEM238L TMEM272 ARMH2 GARIN1A CFAP119 PLAAT2 GUCY1A1 SHC4 ARMC12 GLIPR1L2
RNASE4 EFHB OR2A25 HBA2 P2RY2 PARP3 FAM167B ADAMTS9 WDR87 AKR7L KLHL31 C1orf87 CCR8 C1QL2 ESR1 MSX1 TMEM235 FAM178B CBLN1 DAO CYP2F1 CCDC17 COLEC10 KANK4 GET4
FBP1 SLC52A1 TRADD SLC47A2 APOC4 PEBP4 EMP1 TBXA2R TSLP SLC14A1 GAB3 IHH GABRQ CPO MAGEA11 ERMN SMIM22 PCDHGB2 INSR PLSCR2 NUPR1 IL40 LY6G6D GPR150 GPR149
KLHDC1 KCNA5 GPRC6A SP140L WNT4 SLC17A2 ANAPC2 TMPPE LHX2 GTF2A1L KLK5 CHRNA9 ITGB2 ITGB3 SLC17A8 AMH ANKRD53 IBSP SLC36A2 GRAP2 MAGEB17 GPRC5D TCN1 KCTD4 MMP3
PPP1R3G XCR1 MLC1 TGM5 AQP1 CD8B KCNH3 BPIFC KCNH4 SHISA3 PSORS1C1 OR6B3 APOA1 ALOX15B BANF2 POU3F4 CLNK AZU1 CDCP2 EPX MTNR1A PPFIA4 DOC2B EFEMP2 SLIT2
EIF2B3 COG7 THAP7 PCDHGA6 CDC73 MROH7 GABRR3 NAP1L1 GYPE RNF144A PRPF40B ZNF577 CD101 LACTB2 TOX4 ANKRD29 CEMIP2 DHRS7 EXOSC1 FSCN1 RPS6KC1 CEP70 TSKS CD53 CLEC2D
RAE1 F13A1 SLCO1B1 ART3 SRGAP2C SNX15 GALC EIF4H HPSE2 R3HCC1 FITM2 C6orf47 XRRA1 RHOXF1 SHISA2 NSUN3 NUP107 PRKAR2B ERC2 PRKCD PALM2AKAP2 ATF6 ZNF174 NDUFB9 LRCH3
SLU7 MYH10 CMC2 TRMT61B RNF41 KIF14 FGFR1 TCF25

Decreased expression (110):
SPMIP8 COL16A1 OLFM3 PPP1R42 ARHGAP9 DNAJA4 RABEP2 DSEL BAIAP2L2 SHLD3 ZNF776 RUMY2 CDH18 IFT56 SNRNP25 ZSCAN22 TNFSF9 VSTM2L SPX MANSC4 ASB16 LPIN3 RGL4 BTBD19 CACNB3
SAXO2 KLRD1 INSYN2A MINAR1 PP2D1 C2 LENG9 DNAAF8 CATSPER4 PRB2 TM6SF1 CPED1 MAP3K6 SMOC1 COLEC11 SCN2A PCDHB3 TEKTIP1 NRGN ART4 PCDHGA1 PCDH17 MOB3C LSMEM2 EPHA5
KIFC2 TP63 RBPJL GSDMA PIH1D2 CSPG4 ZNF703 EPN3 TMEM187 NTSR1 RIPPLY3 FAM114A2 CARF ZNF341 CFAP418 ADORA1 CDK8 GCNT1 PRKAR1B CIPC CDIPT ATRN SPIN2A POLR1A KHSRP
CRY1 RFESD MAP6D1 RTN1 ERAP1 MRPL44 POPDC1 PIERCE2 RABAC1 CREBRF THAP1 PTGR1 DYNLT1 SF3B5 NAT14 SH3BP5 INTS11 SLC33A2 WIPF2 TRIM39 PIK3R5 TGFBI P4HA3 PLEKHD1 NEDD8
SLC29A3 ZNF518B HSPA1B FZD2 SYT17 HIF1AN CYB5B RNF121 VPS8 UBA5
